# ZNF93

Organism: Homo sapiens
Source: CM4AI KOLF21J CRISPRi Gene Perturbation Atlas, Harmonizome

Up-regulated genes (244):
ABCD2, ADGRE1, ADGRG6, AEN, ALAS2, ALPG, ALX4, ANGPTL7, ANKRD34A, AP4S1, ARMS2, ARSH, ATP2B3, ATP6V0D2, B3GNT6, BCS1L, BHLHA9, BIRC3, BTBD16, BTF3, BTNL3, C10orf67, C18orf63, C1orf141, C20orf144,
C2orf66, C3orf80, CACNA2D4, CAPRIN1, CCN5, CCR6, CD300LF, CD6, CD84, CDC34, CDH17, CDKL3, CDS1, CEBPE, CHRND, CHST3, CIMAP1B, CIMIP4, CLCF1, CLEC4D, COPRS, CRHR1, CTSF, CTSS, CXorf58,
CYP2J2, CYP3A4, DCDC2B, DDX53, DEFB108B, DMTN, DNAJB5, DOCK7, DPF3, DRICH1, DUSP29, DUXA, ELOVL2, EMP1, ERMN, ESPNL, F7, FAF2, FAM24B, FAM9C, FBXO40, FCER1G, FCRLB, FRG2C, FUT3,
FUT6, GAK, GALNT15, GARIN6, GBX1, GNAT3, GNRH2, GOLGA6A, GOLGA6L7, GPR12, GPR85, GPRC5A, GRIFIN, GRIN1, GRM3, H3C13, HABP4, HBZ, HCRTR2, HLA-B, HMGXB4, HOXA3, IFNE, IHH, IL12A,
IL16, IL31RA, IMPA1, IMPACT, INVS, IQCF1, IRX1, IZUMO1R, KCTD4, KLHL33, KLHL41, KLRC2, KRT23, KRT72, KRTAP9-4, LCE7A, LDHC, LEP, LIPK, LOXHD1, LOXL4, LRRC49, LRRC55, LRRIQ3, LRRIQ4,
MAEL, MARK1, MBD6, MC1R, MCFD2, MEAK7, MORN5, MPL, MRFAP1L1, MRPS14, MS4A4E, MSRB2, MUC13, MVB12B, MYLK2, NAA80, NCR2, NFE2, NFIX, NFRKB, NGB, NPIPB8, NT5M, NUP93, NWD1,
NYNRIN, OCA2, OLFML1, OR2J1, OR9H1, OTOP2, OVOL3, OXGR1, PAPPA, PAX3, PDF, PKD2L1, PKNOX2, PLVAP, PROP1, PRR35, PTGR1, PTGS1, PTPN2, PTTG2, RASL11A, RBFOX2, RFPL3, RGS11, RPEL1,
RSF1, SAFB2, SEC14L3, SEMA3D, SERGEF, SERPINA11, SERPINI1, SFTPB, SI, SIRPB2, SLC2A5, SLC36A3, SLC43A3, SLC5A7, SLC6A13, SLC9A2, SMC4, SMC5, SMIM23, SMIM35, SNAI2, SNTB2, SPACDR, SPAG6, SPAM1,
SPATA22, SPEF1, SPEM1, SPEM2, SPMIP1, SPMIP10, ST3GAL4, ST6GALNAC1, STAT2, STOX2, SVOP, TAF9B, TBX20, TCF15, TEAD1, TEDDM1, TEX19, TEX36, TFPI, TMCC3, TMEM31, TMEM88, TMPRSS12, TMPRSS13, TNPO2,
TNS4, TRIM29, TRPV6, TSGA10, TUBB1, TYROBP, UGT1A8, UNC13C, UPB1, VGLL1, VKORC1, VWC2L, XAF1, XCL1, XPNPEP2, ZCWPW1, ZNF396, ZNF516, ZPBP
